Organism: Homo sapiens
Source: Enrichr library RNAseq Automatic GEO Signatures Human
Set type: genes differentially expressed between conditions of a GEO RNA-seq study

Up-regulated or higher (250):
RNF43, PLA2G6, FAM162A, TSPAN4, FUS, NBEAL2, RPL7, DCTN1, FAM120A, ERV3-1, NT5DC2, APOBEC3C, TPM3, NINJ2, SYMPK, MASP2, RP4-800G7.2, SEPTIN9, ARHGEF1, HLA-V, TAFAZZIN, RABL2A, PDAP1, NSUN5P1, HPS1,
FAM50A, AKT2, RP11-315D16.2, PARVG, ENO1, PRKCB, TLCD3B, KCTD17, ITM2A, CAVIN4, AKT1, AP1S2, RP4-583P15.15, TTC34, PCLAF, AP2B1, JMJD7-PLA2G4B, PKM, EHBP1L1, RPL23A, CRIP1, SHKBP1, PABPC1L, SLC44A1, SEPTIN6,
PNKP, RNF130, SPNS3, CHD3, PTPRZ1, POLD1, RP11-1023L17.1, ARMH1, STUM, TYK2, ASIC1, PKNOX2, QTRT1, UBA1, RNF123, RPL27, POLD2, PRKCSH, DPP7, RPN2, TPT1, PLCG1, FRG1CP, SUMF2, WASF1,
UCN, HDHD2, BZW1, ALDOA, FAM204A, ADCK5, EIF3H, CENPV, ARRB2, HP1BP3, STK25, TAF9, RPL6, ALDOC, CD81, PRAF2, ANXA5, LIG1, CUL9, URI1, OR7E7P, TYMS, GAA, PHKB, TFDP1,
LDC1P, UBA7, SMDT1, STAG3L5P, BTF3, NNAT, PRSS12, SMS, TMEM14A, PFKL, RP11-514P8.6, RPS15A, SPTAN1, PI4KA, RPL10, C20orf204, SLC25A23, ASNS, SLC2A4RG, ANAPC5, LPXN, TIMELESS, GPI, TSPAN7, ARRDC3,
SMG1P3, PIGT, TPI1, NOLC1, RPL17, RHPN1, PACS2, MRC2, TMEM94, RBCK1, LRRC45, ABHD14B, MAN2C1, RABL2B, SH3GLB2, CENPK, AAGAB, CPNE2, TBC1D5, RPL22L1, ARHGDIB, MZF1, HNRNPA3, NONO, ACP1,
HEXD, PPP6R2, RAB11B, RPS27A, STMN3, GLYR1, TMEM175, SGPP2, EIF2D, STAT5B, MT-ND2, HNRNPR, RPS7P3, DAZAP1, RP11-504P24.3, CPNE1, PARP1, SPPL2B, IL18BP, AC010970.2, KAT2A, NAP1L1, PRDX1, AK2, NUP210,
C9orf78, NAP1L1P1, ACAP3, FDX1P1, DENND1C, UNC13D, TMEM230, HPRT1, TMSB4X, CPNE7, GVQW1, NCAPH2, DOCK2, SFI1, PGK1, PTMA, TMEM14B, GLUD1, PTBP1, TRBV20-1, PTMS, POLR2J3, ALDH1A2, DHFR, HNRNPK,
CD99P1, NUBP2, TOMM5, ZFHX3, SLC67A1, GDAP1, NAV3, TRBC2, LMNTD2, SPIDR, DDHD2, RPL26, PTOV1, SIDT2, HCST, IGFBP2, UPB1, TAGLN2, FLRT1, TAS2R14, ANXA4, MAP4K1, FBL, COPZ1, CEP70,
TTC3, ARHGAP4, ANKRD30BL, IFITM1, ATP1A1, PLAAT4, ACSS1, ABRACL, AP000347.2, ZDHHC2, TRAPPC9, TMIGD2, LMF2, PFKM, ATP5PF, RPS13, RP11-797H7.1, MOV10, COX7B, HNRNPC, OTUB1, ANXA6, ERAP2, SGSM3, IDH3B

Down-regulated or lower (250):
JRK, RBM48, ZNF830, ZNF324, WDR89, ARHGAP25, METTL18, ZBTB49, ABCA1, SPRY1, ZNF776, GFI1, ZNF14, SETD1B, MFAP3, MOCS3, DDX28, TP53RK, ZNF823, NANP, BRPF1, FRS3, FKBPL, GIMAP7, MARS2,
ZNF443, ZNF585A, ZNF594, IRF1, RUNDC1, ZBTB4, MIDN, MSANTD4, CUZD1, ZBED8L, PABIR1, FUT4, PARS2, EIF5, KBTBD7, ZNF217, ZNF786, ZNF816, HYLS1, POU3F2, IRX5, ZNF737, ARL4D, ZNF254, ZNF100,
ZKSCAN2, SMCR8, TMEM186, LRRC8A, HILPDA, GPR18, RPUSD2, ZKSCAN5, ZNF48, ZNF28, ZNF780A, ZNF526, IFIT5, MAD2L1BP, DDIT3, MKRN3, CCDC174, ZNF436, ITPRIP, TENT5C, ZNF788P, ZNF623, ZNF525, PRAG1, NUFIP2,
ZNF257, WDR53, ZSCAN31, ARL11, ZNF3, PLPP6, ZFYVE1, ALKBH1, C1orf52, GATA3, ZNF431, KTI12, POLR3F, BMP4, ZNF583, FOXB1, B4GALT4, LDLR, ZNF613, PDP2, HCCS, KLHL9, ERGIC2, BLOC1S3, ELOVL4,
ZNF184, RBSN, CDKN2AIP, BTN2A1, ZBTB5, TMEM41A, BCL6, ZNF627, CDC42EP3, BBS10, FAM110C, ARHGEF2, ABRAXAS2, BLOC1S4, GTF2E1, USP27X, KLHL26, FIGNL1, MEPCE, SIRT1, RNF111, BBS12, SLC16A6, WDR5B, ZNF319,
WDCP, PPP1R15B, SMG8, ZNF425, LCMT2, JRKL, BHLHE23, MAP3K14, FANCF, ARPP21, NR1D1, ZNF253, S1PR3, CSTF1, TRAF6, BORCS6, CBX4, MID1IP1, ID3, ISL2, ZNF669, PTPN3, ZSWIM3, ZNF550, RP11-111K18.1,
RBM7, ZBTB9, BCDIN3D, PIP4P1, IPCEF1, IQCC, PPP1R3B, ZNF547, CCDC71, ZNF397, RPP38, ZNF543, LIG4, MMAA, ZNF569, HDAC4, NPAT, EPM2AIP1, BRF2, ADO, ZNF680, ZNF555, ZNF93, PARD6B, ZHX2,
KLF3, ST8SIA4, HJURP, ASTE1, ZNF79, ZBTB21, DOLK, CCDC137, DUSP2, CDCA4, ZSWIM1, ARL4C, PPP1R10, DUSP1, ZNF799, ZNF764, RIOX1, MIER2, ZNF557, RAB3A, PPP1R3D, ZNF230, CISH, ZNF202, PNPLA8,
SSH2, IGF1R, TMEM39A, CRK, NEDD9, LENG1, ZNF250, NFKBIA, C1orf74, ZC3H10, OSM, ZNF671, ZNF765, RANBP6, E2F8, TMEM115, LYSMD1, ZNF845, CDKN1B, CBLL1, ZNF597, MGAT2, BCL2L11, LYSMD3, TIGD6,
ZNF197, HERPUD1, ZNF646, CHAC1, ZKSCAN4, PAPOLG, ZNF778, ZNF281, ZNF260, NFKBIE, PEX12, OTX1, CCRL2, HPS6, ZNF429, ITPKC, PRMT2IP, ZNF773, PLAGL2, FRAT1, RHOU, ZNF607, TRIM13, AUNIP, C3orf38

Set: Pan-Kinase Degrader Time Course GSE157560 1
Study: GSE157560
